Organism: Homo sapiens
Source: Harmonizome dataset GEO Signatures of Differentially Expressed Genes for Kinase Perturbations
Set type: kinase perturbation
Association: gene-kinase associations by differential expression of gene following perturbation of kinase
Measurement: gene expression by microarray

Increased expression (300):
SPRR1A, CDH2, ARRDC2, KCNE3, GDF15, EGR1, GSTM4, HLX, DGUOK, ISG15, CXCL2, PLAU, GSS, BTBD19, CLSTN3, KLRG2, IFI27L1, DCPS, TNFAIP3, GFM1, KRT19, HS6ST2, IRF7, GADD45B, RAB20,
LGMN, RHOT2, IL20RB, NEAT1, PSMC3, PLTP, SNX20, FOSB, DBP, TMC6, ZGPAT, GMPS, IRF8, ATF3, GAP43, CXCL1, TAF1A, ERRFI1, GRAMD1B, NAGK, CCL5, ARHGAP22, PPP3CC, CMPK2, TAP1,
SGCE, CACNG1, REEP6, SSH1, TNXB, DUSP7, FGFBP1, SLC39A4, IRF9, CXCL10, MSMP, ITPKC, HDC, GBP2, GBA1, ZBTB12, JUN, FAT2, IER5, HVCN1, TRIB3, PNRC2, ATP6V0E2, UNC45A, EPHA2,
CLU, SLC25A11, ATP6V1H, ZBTB17, LGI2, NDRG1, FZR1, IFI44, IL24, SLC29A1, RIGI, ARRDC3, USP18, SH2B1, MTFP1, HES1, LRWD1, GBP6, IFIT1, PARP8, LEPROT, CCNG2, STAT2, CHST1, ALOXE3,
EARS2, ETV4, ST3GAL6, GEM, VCAM1, SMARCB1, ABCF3, UAP1L1, E2F2, NME7, SPOP, PDIA4, TXNIP, DLL4, PARP1, PDK4, DUSP6, MAPK12, ANXA5, MAP3K8, DUS4L, PACSIN3, ZFP69, PRELID2, UPP1,
AIP, EFNA1, TNFSF4, BHLHE40, FLOT1, PIM1, PARP9, PDLIM1, FAM180A, MFHAS1, GBP3, RASGEF1B, CKB, AP3B1, C3, NECTIN4, BTBD6, OPTN, CHRNB1, LMCD1, AP4M1, MBLAC1, UCHL1, NFKBIZ, IPO4,
EGLN3, PLK2, GADD45A, RTKN, GADD45G, ECHDC3, LGALS3BP, OMA1, ITPRIP, FARSB, CHAC1, KDM6A, NUDT9, RPTOR, CNDP2, FOSL1, GSTO2, RHOB, CXCR4, ANKS6, MICAL3, TPD52L1, TRIM47, IFT74, NFKBIA,
RBMX2, FRZB, IER2, HSPA4L, MANBA, FYRD1, ATG16L2, EPDR1, RDH5, MPP3, ATF6B, DDIT3, LAT2, SPSB2, ITGA6, MAP4K2, VPS26A, POLE2, PNPLA7, CDCA8, ATF7IP, ASNS, EGR2, DERA, JUNB,
ZFP3, FDXR, COL8A1, FAS, TTL, MFGE8, RHBDL3, STX6, GPR146, LTA4H, CARMIL1, IFI35, MAFF, MRPL38, HCLS1, GRN, CNTLN, ACSBG1, PLIN2, IGF2R, FOS, DHX34, DDX17, ILF2, SGK1,
BBS7, NAGLU, ZW10, PRMT6, CDC45, SORD, CHTF18, MFSD8, ANGEL2, IRAG1, LRRN4CL, CCL2, B4GALT5, IRS2, KIAA1614, AGPAT2, ABCB6, IFT81, DTNB, MNS1, DUSP5, MAPKAP1, UPK2, PHACTR2, ZFP36,
F3, LONRF3, LMTK1, AGBL3, MPDZ, AMDHD2, NUPR1, PLPP2, GSDMD, S100A7A, TNNT2, RNF213, CHD1L, PHF7, GSDME, ALG1, DHX58, PSMB9, PARP3, POLA2, KIF22, NFKBIE, NID1, HSD3B7, MAPK11,
RASA4, ACOT8, PPL, INSIG2, RHOV, CCDC22, UQCRC1, ST6GALNAC4, ITPRIPL2, SLC12A9, TBL3, SLC18A2, ADCK5, NKAIN1, TEAD4, RFX5, ZFP36L1, RSAD2, TAPBP, MIB1, TAF6, CCL4, ETS2, MVP, RNPS1

Decreased expression (300):
GPRASP3, PRRG3, LST1, SPRR3, KLK8, AQP3, MRAS, NDUFA13, CALCOCO1, MAP3K11, NDUFA3, MIDN, L1TD1, PTPN18, EDN1, ACVRL1, LRRC32, POMC, RNU11, EPHB4, MAGI3, MAN1A2, COPZ2, UQCR10, RBMS2,
UBTF, SNHG12, SIRPA, HK2, ITGB5, SELENOM, NDUFA5, ID3, FHL1, PDPN, PDE6H, ZBTB7A, ALKBH1, CALR, TNC, HAVCR2, SQOR, PFN1, FAM43A, BOLA3, PITPNC1, THBS3, RHOU, DUT, PIP4K2B,
MRPL33, SNRPD2, CREB3, KDELR3, OST4, NEDD8, TMEM50B, RHOJ, VWF, DDX19A, CAND1, SRSF6, USP40, S100A13, TARDBP, FBLN2, SH3BGRL3, PRNP, HOXA7, CSAD, TIMP2, RMRP, BACE1, PDRG1, NUFIP2,
DNAJB1, PTP4A2, S100A4, SLC2A10, CLEC2D, PSME3, MEOX1, TAFA1, TCEAL9, SMARCAD1, UFSP2, EXOSC6, SNHG9, DPM3, MEIS3, SLC39A13, COBL, COL6A3, RPIA, NR2F2, FLRT3, IQSEC1, RAPGEF1, POGLUT1, ACTA2,
TSHZ3, RPP21, MCMBP, CTH, SMAD6, MTFMT, GEMIN7, TMEM160, GLIPR2, REEP5, HIGD2A, COXFA4, ADGRG1, MGST3, LRCH1, UTP6, UGDH, NDUFB7, SNHG3, CHCHD7, MSRB3, PRRC2A, GNG11, XKR5, NEDD4,
TMEM171, NDUFA1, CISD2, CAMK2N2, TSPAN32, SHROOM2, MRPL34, UQCR11, SLC6A8, UQCRQ, CDK16, HSPB6, COPE, RASSF1, NUTF2, SLC25A12, TLCD4, PKD1, OBI1, NDUFB11, FN1, ST3GAL2, HSPG2, RAMP2, VAMP8,
NFIC, CDK13, SLC16A3, ATP5F1E, SEC61B, BEX3, CXCL12, ALDH1A1, TNRC6A, PRRG2, PTGDS, STIM2, CD151, NPEPL1, TAOK1, ATOX1, ARGLU1, PI16, GPRC5A, TRAF3, CDH13, RAP1GAP2, TMEM147, EHD3, ANKRD10,
EMP3, CCDC59, NDUFA12, PARK7, ATXN1L, MCAM, MPV17L2, MRPL20, GAS6, KIN, KRT10, OSTC, ABAT, PURB, USP54, RPS6KA4, SNX18, FIZ1, RUNDC3A, GLI3, B3GLCT, MRPS6, ASB6, VEZT, S100A16,
ANP32A, GPR39, KRTCAP2, RIPOR1, HINT2, CHPF2, COMT, MARK2, IRGQ, PANX1, SFXN3, RNF125, SPNS2, ELOB, ECHDC2, CHURC1, RCN1, RPS21, NHSL2, RPS16, BASP1, CCND2, DHRS4, SMN1, SH3RF1,
MAT2A, TIMP3, STK35, PITPNM2, TMEM165, SLC7A5, PDE4A, NDUFB6, PLEKHG2, ANKRD50, C16orf89, CHCHD1, TIMP1, ACP5, FSCN1, POLR1G, MLEC, CLP1, SLC25A37, BICD2, WDR93, PCDH1, PHTF2, NXT2, SLC25A44,
ADH7, PRKCI, TMEM87A, GRWD1, TMEM50A, MAZ, NGEF, CCDC137, TMEM88, FBXW5, SUB1, HSPA12B, MGAT1, IGFBP4, TMEM205, ARL6IP6, BMPER, DDHD2, TMEM14C, BOLA2, TMEM141, COX6A1, BST1, H2AJ, PCBD2,
NEDD9, GAS2L1, LRP10, TFIP11, PHPT1, SLC10A7, KLHL21, HSPE1, KCNK6, CDK14, C18orf32, TMEM150A, SRGAP3, PLPP5, NDUFA6, SKIL, NFATC3, COX5A, EFNB2, PIP5K1C, DHX9, RAB4A, SUPT5H, SNAPC4, PPTC7

Gene set: ROCK2_knockdown_157_GSE34769
Study: GSE34769
Link: http://www.ncbi.nlm.nih.gov/geo/query/acc.cgi?acc=GSE34769
